Organism: Homo sapiens
Source: Harmonizome dataset LINCS L1000 CMAP Signatures of Differentially Expressed Genes for Small Molecules
Set type: small molecule perturbation
Association: gene-small molecule associations by differential expression of gene following small molecule perturbation
Measurement: gene expression by L1000 assay

Increased expression (174):
TUBB2A, ARMCX3, SFN, KRT1, GPX3, ACKR3, KRT19, SCPEP1, BHLHE41, CD59, CDKN1A, ERBB4, BTG1, CFB, GOLGA8A, PEG10, NCF2, SLC37A4, GRN, KRT17, MINDY1, CRIP1, HPGD, APOD, SLC67A1,
DCN, GAA, PGGHG, LAMC2, GDF15, NRIP1, H2AC6, NUPR1, CYFIP2, FEZ1, MXRA5, H2BC12, LAMB3, HLA-DQA1, CCL4, UBXN4, INSIG2, GNAI1, 1060P11.3, FUCA1, LAMP3, H2BC5, HBB, CES1, GSDME,
FOLR1, FAM117A, IRF9, IFIT1, IER5, SAT1, STC1, DDB2, FABP4, PTN, ZNF331, KCNMA1, PDGFRA, ABCC3, RBKS, MX2, SPINT2, CYP4B1, HLA-B, RPL39L, IL6, KRT16, ATF3, F13A1, IRF7,
P4HTM, SERPINB3, ST6GAL1, PI3, IL1B, MUC1, IFI6, JAG1, KIAA0040, IFITM1, PRAF2, SYNE3, ZMAT3, TRIM22, RBP4, ZNF91, PLPPR4, ANGPTL2, LTBP1, RELN, OAS2, YPEL5, ITGB2, ATP2B1, CYB5R2,
SLC1A1, KLHL24, JAM2, SELENOP, LRPAP1, JUN, FDXR, RNASE1, MAF, KDM5A, DUSP10, ARMCX2, GSTM3, IGFBP3, CADM1, PHLDA3, PECR, STAT1, HCAR3, PIK3IP1, EPS8L2, P4HA1, TSPAN1, HLA-DPA1, KRT14,
SLC26A2, NISCH, XAF1, H1-2, HDAC9, ADIRF, KRT6B, FHL1, DKK3, SESN1, CD9, ISG15, ABCG1, BTG2, TRIM29, GSN, TP53TG1, DSP, CD74, RPS27L, SOX9, G0S2, TTC39A, ACTA2, DEFB1,
SEMA3C, TMEM45A, EFNA1, SPRR1B, SPAG4, SEPTIN6, HIPK1, SH3BGRL, NRCAM, ENO2, IRS1, WFDC2, CEACAM6, NR3C1, AMIGO2, CREB1, RETREG1, ALOX5AP, IFI27, PAN2, SPINK2, VTCN1, GOLGA8B, IDS

Decreased expression (167):
NDC80, FEN1, EIF4EBP1, UBE2S, PRC1, DDAH1, LTF, CCNB1, IFRD2, COTL1, CDK4, YWHAE, KIF14, USP1, POLE2, HJURP, UBE2C, GINS2, FABP5, DONSON, POLA2, KIF15, DEPDC1, TRIP13, CDC20,
KIF11, ASF1B, RACGAP1, HMGB2, GINS1, RANBP1, PCNA, CENPN, MTHFD1, TMPO, TK1, CCNB2, RFC3, KPNA2, PCLAF, TOP2A, NCAPG2, CENPA, NCAPG, CDCA3, RAD51, H4C3, RRM1, DCK, RFC2,
PHGDH, RTN1, PLK1, NCAPH, MYBL2, H2AZ1, KIF20A, SMC4, CYCS, SKP2, ZWINT, CDKN3, NUSAP1, SHMT2, PARP2, CCNF, TTK, VRK1, MCM7, CDC25A, HOXC6, ESPL1, LBR, IGFBP4, EXO1,
H2AZ2, NR2F2, TACC3, ATAD2, CDK1, CSE1L, ENO1, CACYBP, PIMREG, H2AX, TYMS, CDCA4, CDCA8, CENPF, LMNB2, KIF23, CKS1B, ANXA1, EIF5A, DBF4, DLGAP5, FOXM1, CALR, PTTG1, SHCBP1,
TMEM97, TUBB6, SPC25, OIP5, TUBB, TPX2, HMMR, KIF18B, GAL, ANP32B, ANP32E, MELK, PBK, EIF2S1, DTL, DPYD, MCM3, CCNA2, LMNB1, KIF4A, TFDP1, NID1, CYP1B1, MCM4, BUB1,
PCDH9, RRM2, NEK2, CKS2, LSM6, CENPM, MCM10, CHI3L1, PRPF4, GTSE1, CENPU, PSAT1, PTGES3, MAD2L1, ASPM, PSPH, STMN1, FANCG, MCM5, PRIM1, CEP55, CHEK2, ATP6V1D, AURKA, PDSS1,
PRKCA, MCAM, MCM2, SRM, MKI67, OLFM4, SUV39H1, APOBEC3B, STEAP1, CCR2, BIRC5, SPINK1, CDC6, MCM6, FBXO5, IMPA2, AURKB

Gene list: BRD-K21680192_mitoxantrone_MCF10A_24_h_1.11_um
